sulforaphane 5350 human GSE28813 sample 3445
Homo sapiens, Enrichr library Drug Perturbations from GEO

Study: GSE28813
Set type: genes differentially expressed after treatment with a drug or compound
Resource: http://www.ncbi.nlm.nih.gov/geo/

Up-regulated or higher (320):
ANXA2P1 NDUFA1 RPS19 JPT1 CHPF2 PSMB7 AP3D1 COPB2 ATP6V1F MED9 COX17 HPS6 IFNGR1 SLC22A5 CEBPB ANXA1 ID1 PRDX1 BAMBI SYNGR2 IER2 MAT2A TIMP2 PLEC FDXR
TNFRSF12A H1-2 UBA52 NENF BLVRB OSBPL5 COA4 LOC440461 SPCS3 SKP1 PDLIM4 SRP14 ANXA5 IDI1 RPL37A MSRB2 S100P ASPH LASP1 PHLDA3 RPL39 MGST3 TMBIM6 EIF1 GLA
H2AC7 NBPF11 PSMB1 SOD1 YWHAZ NBPF19 ANAPC11 ZMPSTE24 NOL3 CFAP69 PSMC2 TMBIM1 DUSP1 GPR150 MAFB CEP170B SPINT2 ACADVL ATP6V0E1 NFKBIA GPC1 COA6 NAMPT SHC1 AKR1C3
SLC16A5 PPP2CB ID3 NDUFC1 PIR ZNF579 CHMP2A S100A13 ELOC PLSCR3 S100A16 COPS8 CAVIN1 CYB5R3 VAMP8 PGD ELOB PTGR1 TUBA4A ADAMTS7 SCRIB SQOR MAFG ANGPTL4 PSMB4
CSTB MAP1LC3A TRNP1 SFN FBRSL1 DAP3 TALDO1 MYL12B SDCBP2 NFKB2 ATP5F1E SHISA4 DUSP23 PPIF COXFA4 PPDPF AKR1C1 NDUFA13 FKBP2 SRXN1 AMOTL2 CAPN2 ACTC1 BCL2L10 LOC644936
CLTC P3H2 SAR1B ARPC3 TGFBI CYP51A1-AS1 NDUFA8 TINF2 NPC2 HSPB1 C1orf122 UBC C19orf33 MYL12A WDR81 PKM DYNC1H1 IFI27L2 KRT6C PSMB6 TRIM16L RARS1 POTEE PSAP TM4SF1
ELOVL1 TPM4 ACSL1 DYNLL1 AKR1B10 PPIC SERF2 SH3GLB1 NBPF10 TMEM59 ARPC5 COX7A2 ADIRF CDKN1A RRAGA LAPTM4A SH3KBP1 AVPI1 PALM2AKAP2 HSPH1 HLA-C PTTG1IP MTCH1 LAMA3 OCIAD2
PHLDA2 CREG1 CFL1 TXN PSMD4 ABCC2 CASP4 SACK1H ALDOA ANXA4 ANXA2 LAMB3 ACTG1 GBE1 TNFAIP1 EMC7 NAPRT SEC13 MYL6 KRT17 UBL5 ACTBL2 KYNU BEST1 DSTN
CHP1 TDP2 YWHAG BRI3 CCDC51 HINT1 VARS2 NIBAN2 GCLC GLI4 ORMDL2 ATP5PD POLR2L UQCRH NINJ1 VCP GAPDH NBPF3 NDRG1 SNX3 COX8A NBL1 TBC1D2 GRN SRRM2
PIM3 ARHGAP12 BRD2 RABAC1 PRDX6 EMC3 UBA1 SQSTM1 TMED2 DUSP4 RHOC LGALS3 GLRX ATP6V0C CSF1R NELFE SLPI F3 PALLD RGS2 TMEM50A KRT7 ETFB HSP90AA1 CD63
TKT HSPA4 COX6A1 GRINA SAT2 TMEM175 H2AC19 RPS27L LAMC2 MALAT1 SERTAD1 SEM1 RNASEH2C LY6K MVP ATP5MG TPT1 COX7C LOC100130331 S100A10 SNF8 PSMA6 AREG COX5B IFITM5
TAF1C FTL LMNA MAP2K2 LSM1 TPM2 SEPTIN9 TPD52L1 KTN1 ZFP36L1 SAA1 LCE1D UQCRQ COX6C ITGB1 TAX1BP1 SERPINB5 TUBB6 GDF15 MRPL51 ATP6V0A1 BLVRA HCN4 ACTB TIMP1
TNS4 POTEF PSCA TP53I3 CMBL PTRH2 ANXA3 SLC39A13 C6orf62 MGST1 KRT14 CTSL AKR1B1 KRT6A SAT1 LAMP1 RAB5IF SLC16A3 FTH1 AIFM2

Down-regulated or lower (280):
AHCY, ALYREF, APRT, ATF4, ATP1A1, ATP5F1A, ATP5MC1, ATP5MC2, ATP5MC3, ATP5PO, AURKAIP1, BAG1, BEX3, BIRC5, BOP1, BTBD6, BTF3, BZW2, C1QBP, CARS2, CBX3, CCNB1, CCT2, CCT3, CCT4,
CD70, CDC45, CDT1, CENPF, CKS1B, CKS2, CLEC2D, CLNS1A, CLPP, CMSS1, COMTD1, COPRS, CSE1L, CTNNAL1, CYC1, DBI, DCTPP1, DDIT4, DDT, DDX1, DDX39A, DHX15, DNAJC9, DNASE1L1, DTYMK,
DUT, EBNA1BP2, EBP, ECI1, EEF1B2, EEF1D, EIF3E, EIF3K, EIF4EBP1, EMG1, ENO1, EPRS1, EXOSC8, EZH2, F12, FAM162A, FBL, FDPS, FGFBP1, GADD45GIP1, GCSH, GGCT, GLUD1, GMNN, GTF3A,
H1-4, H2AC11, H2AC14, H2AC25, H2AZ1, H2AZ2, H2BC15, H3-3A, H3-3B, H3-4, H3-5, H3C13, H3C15, H3C3, H3C6, H3C8, H4C13, H4C3, HMBS, HMGB1, HMGB2, HMGN2, HMGN2P46, HNRNPA1, HNRNPA1L2,
HOMER3, HSPA8, HSPE1, HYPK, IL4R, ILF2, IMPDH2, ISOC2, KPNA2, KPNB1, KRT15, KRT81, LAS1L, LBR, LDHA, LDHB, LONP1, LSM7, MAD2L1, MAL2, MARCKS, MCM2, MCM3, MCM6, MCM7,
MICOS10, MPST, MRPL16, MRPL21, MRPL27, MRPL41, MRPS12, MRPS2, MRPS24, MRPS25, MRPS26, MRPS34, MSH6, MT1A, MT1B, MT1E, MT1G, MT1H, MT1L, MT1X, MTHFD1, NAA38, NCAPG, NDUFB10, NDUFB9,
NDUFS7, NHP2, NME1, NMU, NNMT, NOP16, NOP53, NOP58, NPM1, NPM3, NUCLEOLIN, NUP107, ODC1, PA2G4, PABPC1, PAICS, PCLAF, PHB2, PNP, POP7, PPA1, PPP1CC, PPP1R14B, PRELID1, PSME2,
PSMG1, PTMA, PTTG1, RAB34, RACK1, RAD21, RAN, RANBP1, RPL10, RPL10A, RPL10L, RPL11, RPL12, RPL13A, RPL13AP3, RPL17, RPL18, RPL19P12, RPL21, RPL22L1, RPL23A, RPL26, RPL27, RPL3, RPL31,
RPL32, RPL34, RPL35, RPL35A, RPL36, RPL36A, RPL4, RPL5, RPL6, RPL7A, RPL9, RPLP0, RPLP0P2, RPS10, RPS12, RPS13, RPS16, RPS23, RPS24, RPS25, RPS26, RPS27A, RPS29, RPS2P32, RPS3,
RPS3A, RPS6P6, RPS7, RPSA, RPSAP52, RRM1, S100A14, SCARB1, SCD, SELENOW, SF3B5, SHMT2, SIVA1, SLC25A3, SLC25A5, SLC25A6, SMYD2, SNHG1, SNHG5, SNHG8, SNRPD1, SNRPD2, SNRPD3, SNRPE, SNRPF,
SNX5, SREBF1, SRSF3, SRSF7, SSRP1, STMN1, TBCA, TCF3, THOC3, THOP1, TIMM13, TK1, TMEFF2, TNNI2, TOMM5, TRIB3, TRMT112, TRMT5, TSFM, TTLL12, TUBA1B, TUBA1C, TUFM, TYMS, U2AF1,
UBE2S, UBE2T, UBXN8, UQCRFS1, VIM
